Set: LJP009 A375 24H-ON-01910-0.37
Species: Homo sapiens
Database: Enrichr library LINCS L1000 Chem Pert
Set type: genes differentially expressed after treatment with a drug or compound
Resource: https://clue.io/

Up-regulated or higher (66):
RIOK3, H2BC10, ASS1, MYC, TATDN2, ZW10, GADD45A, CDH1, SPON1, S100P, S100A2, IFRD1, ODC1, HBEGF, OXSR1, GRWD1, SMARCC1, ACKR3, S100A8, EPHA3, H2BC5, CBS, KRT17, PLK2, FHL2,
H2BC6, RGS2, FCMR, CLC, FECH, UQCRH, PMAIP1, F3, SDC2, CDKN1A, SNAI2, H2BC9, TPBG, RND3, HSPB8, MT1E, ATF3, H2BC12L, RGS10, DYRK3, SLC35F2, H2BC7, EGR1, H2BC8, CLGN,
LAMC2, TCFL5, TOM1L1, TMEM158, JUNB, ACTG2, RCAN1, H2BC12, H2AC6, BMP2, HMOX1, H1-2, TOB1, GSTM3, LAPTM4B, FOSL1

Down-regulated or lower (84):
AHR, AKR1C3, ALCAM, ALDH1A1, ALDH2, ALDH3A1, ALDOA, ASPH, BGN, CALCA, CD58, CD74, CDK19, CEMIP2, COL4A2, COL5A2, CSTA, CTSA, CYP1B1, DNAJB1, DPYSL2, DPYSL3, DYNLT3, ERBB3, FABP4,
FZD7, GLRX, GNAS, GRN, HLA-DPA1, HMGA2, HOXA5, HSPA1A, IDH1, IGFBP7, LAMB1, LAMP3, LGALS3BP, LPCAT1, MAGED1, MAP4K4, MARCKSL1, MLLT11, NFIB, NISCH, OLFML3, PAPSS2, PGM1, PLIN2, PLSCR4,
PTGIS, RELN, S100A7, SCGB1A1, SEL1L3, SERPINA3, SFTPA2, SFTPB, SLC16A4, SLC1A1, SLC24A3, SLC26A2, SOX11, SPARC, SPTSSA, SRGN, STAT1, STK39, SYT1, TFAP2B, THBS2, TLE4, TMX4, TNFAIP6, TNS3,
TOP2A, TPD52L1, TUBA1A, UBE2A, UBE2C, UCHL1, VCAN, WWTR1, ZCCHC24
